Set: clavulanic-acid
Species: Homo sapiens
Database: Harmonizome dataset LINCS L1000 CMAP Chemical Perturbation Consensus Signatures
Set type: small molecule perturbation
Association: gene-small molecule associations by differential expression of gene following small molecule perturbation
Measurement: gene expression by L1000 assay

Increased expression (8):
ZMYM2, CACNG3, ITGB6, EMILIN2, CDC42, CRMP1, BSN, SUV39H1

Decreased expression (11):
- HMG20B (high mobility group 20B)
- ZNF274 (zinc finger protein 274)
- TOMM34 (translocase of outer mitochondrial membrane 34)
- KLHDC2 (kelch domain containing 2)
- RPS6 (ribosomal protein S6)
- MFSD12 (major facilitator superfamily domain containing 12)
- NFKBIB (NFKB inhibitor beta)
- LSM7 (LSM7 homolog, U6 small nuclear RNA and mRNA degradation associated)
- ID4 (inhibitor of DNA binding 4)
- SUPT3H (SPT3 homolog, SAGA and STAGA complex component)
- MAP7 (microtubule associated protein 7)
